Set: Marine Products 4A 4D GSE132500 3
Species: Homo sapiens
Database: Enrichr library RNAseq Automatic GEO Signatures Human
Study: GSE132500
Set type: genes differentially expressed between conditions of a GEO RNA-seq study

Up-regulated or higher (250):
ABCB10, AC023283.1, AC112497.1, ADARB1, ADI1, AFAP1, AIRIM, AJUBA, AKR1B10, AL513523.1, AL513523.2, ALDH3A1, ALG13, AMOTL2, ANK2, ANKRD19P, ANKRD26, ANKRD33B, ANTXR1, ANXA3, AP003419.11, ARL14EP, ARSJ, ASNS, ASPNAT,
ATAD3A, ATF5, AVEN, AXL, BCAP29, BCAR3, BCAT1, BCL7B, BCL9L, BDP1, BEND3, BEND6, BLZF1, BMAL2, BMI1, BRPF3, BZW1P2, C3orf38, CABLES1, CALB2, CAPN2, CCDC112, CCL2, CCN1, CCNE1,
CCNE2, CDC42EP3, CDH4, CEP290, CHAMP1, CKAP2, CLCF1, CLIP4, CLMP, COTL1, CPA4, CSF1, CTD-2021K4.1, CTNNAL1, CWF19L2, CYP1A1, CYP1B1, CYRIB, DDAH1, DDX10, DNLZ, DUSP7, EDEM3, EEA1, EEF1B2,
EFEMP1, EFHD2, EHD1, EIF3E, EPAS1, EREG, FABP5, FBXO5, FBXW10, FBXW10B, FGF2, FJX1, FKRP, FOSL1, GABRA5, GARIN1A, GCLM, GGT4P, GLS, H2AX, H3P6, HAVCR1, HECTD2, HERC4, HIPK2,
HMOX1, HSPA4L, HSPA8, IBA57, IRAK1, ITFG2, KCNF1, KCNQ3, KCTD1, LAX1, LHFPL6, LYAR, MAP3K14, MARCHF1, MEPCE, MIR9-1HG, MOK, MRPL1, MT-CYB, MT-ND1, MT-ND2, MT-ND4, MT-ND4L, MT-ND5, MT-ND6,
MTERF1, MTHFD2, MTND1P23, MTSS2, MUC5AC, MYBL1, MYLK, MYOF, NALCN, NAMPT, NBPF14, NBPF25P, NDUFAF8, NETO2, NIBAN1, NIPAL2, NOC3L, NOP56, NPY4R, NR0B1, NSRP1, NUTM2A, NUTM2E, ODC1, ORC6,
PARVA, PDF, PDSS1, PEA15, PEAR1, PHGDH, PHLDA2, PLCE1, PLEC, PLK2, PLOD2, POLK, POLR3C, POM121, PPA1, PPIF, PRKCE, PRR34, PRXL2B, PSAT1, PSG4, RABGGTB, RABIF, RANBP17, RAP2A,
RBBP8, RBM3, RESF1, RGPD5, RGS20, RND3, RO60, ROR1, RP11-385D13.1, RP11-438J1.1, RP11-456N14.6, RP11-474L23.3, RP11-561B11.2, RP2, RP4-734P14.4, RPUSD1, RRAS2, RSL1D1, RSPO3, SAMD4A, SBDSP1, SET, SFN, SGK2, SIPA1L2,
SLC1A4, SLC22A5, SLC25A24, SLC2A5, SLC7A5, SNX5, SP140L, SPRYD7, SQSTM1, SRXN1, STAT1, STC2, STK17A, SYDE2, SYNE1, TENT4A, TGFA, THAP12, THBD, THEM4, THOC1, TIPARP, TLE4, TNFRSF12A, TOMM40,
TRAF6, TRAPPC13, TRIML2, TRNP1, TTLL7, TUBB3, UBE2D4, UBE2F-SCLY, UBE2Q2, UCHL3, UNKL, UPF3B, USP10, WDR5, XDH, ZBED3, ZBTB35, ZGRF1, ZNF276, ZNF469, ZNF569, ZNF614, ZNF639, ZPR1, ZZZ3

Down-regulated or lower (250):
AC006538.4, AC024592.12, ACOT1, ADAMTS15, ADGRG2, AKAP12, ALDOC, AMDHD1, ANG, ANGPTL4, ANKRD24, ANXA6, ANXA9, APOC1, ARHGAP18, ARRB1, ASB4, ASIC1, ASL, ATP1B3, AXIN2, BLOC1S5-TXNDC5, BORCS6, BSG, C2CD4C,
C2orf72, C3, CA9, CACNA1D, CCNG2, CDC42BPG, CDC50A, CDH1, CEMIP, CFD, CGN, CKB, CNTN1, COL11A1, COL1A1, COL3A1, COL4A2, COL4A4, COL5A1, COL5A2, CORO7-PAM16, CP, CRIP3, CRISPLD1, CTB-52I2.4,
CTSV, CXXC5, CYB5B, CYP2S1, DCDC1, DHCR24, DIRAS1, DKK1, DKKL1, DNAJC22, DNHD1, DNM1P51, DNM3, DOK4, DPEP1, EDARADD, EDN3, EFNA1, EGLN3, ENG, ENO3, EPCAM, ERBB3, ERRFI1, ESAM,
F7, FBLN1, FBLN5, FGA, FGB, FGFR1, FGFR4, FGG, FILIP1, FN1, FXYD2, FZD5, GAL3ST1, GALNT4, GASK1B, GGT1, GIPC3, GPX2, GRB7, GRIP2, GSN, GTF2IP4, HDAC5, HGD, HILPDA,
HLA-DMB, HMX2, HNF4A, HOXD10, IGFBP1, IGFBP3, IGSF10, IL22RA1, INSL4, IQGAP2, ISG20, ITGA11, ITGA2B, JUNB, JUP, KIRREL2, KLHL24, KSR1, LRG1, LSP1, MAP1LC3A, MEGF9, MESP2, MFNG, MGAT3,
MGAT5B, MLXIP, MMD, MYCL, MYOCD, NEB, NEDD9, NID1, NKAIN4, NKD1, NOG, NPTX1, NR4A1, NR4A2, NR4A3, NREP, NRP2, NTRK3, NTS, OAS1, OLFM2, OLFML2A, P3H2, PALM3, PARD3,
PCSK9, PDE3A, PDK3, PDK4, PECR, PFKFB4, PGRMC2, PIGO, PIPOX, PKD1L2, PLA2G4A, PLBD1, PLD1, PLEKHG2, PLEKHH2, PLIN2, PLXND1, PMEPA1, PON1, PON3, POU5F1, PPFIA4, PRKCH, PRODH, PRODH2,
PRR5L, PSMB9, PTBP3, PTGS2, PTPRJ, QPRT, RASGEF1B, RASSF2, RBM24, RERE, RHEBL1, RHEBP2, RHPN2, RNASE1, RNF43, SAMD11, SCARA5, SCD, SEMA6B, SERINC5, SERPING1, SERPINI1, SFRP4, SGCA, SHLD2P3,
SLC22A3, SLC23A1, SLC2A3, SLC45A4, SLC4A9, SLC5A5, SLC7A7, SLIT1, SNAP25, SP9, SPAG4, SPARC, SPTB, SREBF1, STC1, STEAP1, SULT2B1, SUSD2, SYNPO2, SYP, SYT11, SYT12, SYTL5, TCP11L2, TENM3,
TF, TFCP2L1, TGFBI, TLCD2, TMC8, TMEM253, TMEM61, TNFRSF19, TNFSF15, TNNC1, TNS1, TOM1, TP63, TPPP3, TRANK1, UPK3B, USH1C, VASP, VCAN, VIL1, VPS37D, XBP1, ZMYND8, ZNRF3, ZRSR2P1
